Organism: Homo sapiens
Source: CM4AI KOLF21J CRISPRi Gene Perturbation Atlas, Harmonizome

Up-regulated genes (235):
AADACL4, AARSD1, ABCG8, ACOT1, ADCY4, ADRB3, AFG1L, AGBL2, AGR2, AIFM3, ALDH3A1, AMER2, AMER3, ANKRD26, AOC3, APBB2, APOA1, ARHGEF6, ARSI, B3GALT2, BCL2L15, BIN2, BIRC3, BTG4, C10orf71,
C13orf46, C1orf198, C22orf15, CABCOCO1, CACNG3, CALHM3, CATIP, CCN5, CCR4, CD6, CD80, CD93, CEP295NL, CGB7, CIDEA, CLCNKB, CLEC20A, CNRIP1, COL6A6, COL9A2, COMMD9, CSAG2, CTRB1, CYP4B1, DAPL1,
DDX43, DEF8, DICER1, DNAL1, DNHD1, DOK7, DPPA3, DRC1, EDN3, EGLN1, ENPP6, ERAS, ETAA1, FAM13C, FAM153A, FAM240C, FAM78B, FBXL22, FCHO2, FGF7, FOXA2, FYB1, GABRA6, GALNTL6, GATA1,
GDPD4, GFAP, GGN, GH2, GNA11, GNRHR, GOLGA6C, GOLGA8K, GPBP1L1, GPHA2, GPM6B, GTF3C4, H3-5, H3C13, H3C3, HEPN1, HNF1A, HNF1B, HRH1, HRH2, IL18R1, IL25, IL9R, INO80B, INSM1,
IRX1, ITIH6, ITK, KATNBL1, KCNH4, KCNIP1, KCNK9, KHDC3L, KLF1, LAIR1, LAMA2, LAMB4, LANCL3, LIME1, LIPK, LOC124903233, LOC128125816, LRRC24, LRRC43, LRRN4, LRTM2, MATCAP1, MBOAT4, MLC1, MMP26,
MS4A5, MUC17, MYO1G, NCAM2, NLRP14, NOM1, NR1D1, NTSR1, NUTM2A, ODF2L, OR2A14, OTOR, OTP, P2RX1, PADI3, PAGE4, PASD1, PAX4, PCDH8, PCDHGA11, PCDHGA3, PCDHGB3, PFKFB1, PGAM4, PHACTR3,
PHF11, PHLDB2, PIH1D2, PIK3C2G, PLEK2, PNLDC1, POLD1, POU4F3, PPP1R15B, PPP1R16B, PPP1R3C, PPP1R3D, PPP2R3A, PRH2, PRR29, PTAFR, PXDC1, RAD21L1, RANBP3L, RASA4, RASGRF1, RASL10A, RELA, RFPL2, RGN,
RIN2, RSPH1, S100G, SAMD15, SCRT1, SERPINA11, SHISA7, SHPRH, SLC16A11, SLC22A11, SLC26A3, SLC26A9, SLC2A2, SLC41A1, SLC46A3, SLC6A15, SLC6A4, SLCO1B3, SMCR8, SMIM31, SORD, SOX1, SPAG11B, SPINK1, SPMIP9,
SQOR, STAC3, SUV39H2, SYCP1, TACSTD2, TAL2, TBC1D22A, TBPL2, TCAP, TCF19, TLE7, TLR8, TMEM106C, TMEM184A, TMEM88, TNFAIP3, TNFSF15, TNMD, TRIM2, TRIM45, TSPO2, TSPYL6, UBL4B, UNC79, UPK1A,
USH1G, VPREB3, VTN, VWA5B2, WDR12, WNT9B, ZAN, ZIM3, ZNF541, ZNF705B

Silenced gene: TIMM29
